# L-Thyroxine (sodium salt pentahydrate)_NCI-H596

Organism: Homo sapiens
Source: Harmonizome dataset Tahoe Therapeutics Tahoe 100M Perturbation Atlas
Set type: drug perturbation
Association: gene-drug perturbation associations by differential expression of gene following drug perturbation
Measurement: gene expression by RNA-seq

L-Thyroxine (sodium salt pentahydrate) perturbation in NCI-H596 cell line (Tahoe Therapeutics)

Increased expression (83):
AKAP12, NKD1, RPS3, EGFR, SLTM, JMJD1C, KIZ, YAP1, IGF2, PABPC1, DNAJC5, RPL37, FN1, ARIH1, VOPP1, DCBLD2, SEMA3A, ASPH, NAP1L1, FTL, RPS6, CDK13, ATXN1, DOCK5, FLNB,
WWOX, AGAP1, CSDE1, SERPINE2, EIF1, KDM2A, CSNK1A1, RPL11, BPTF, LAMC1, PDE8A, SRRM2, IMMP2L, PRRC2C, PIK3C2A, DCAF6, TPT1, SLC38A1, PRKN, VCL, MYO1E, EPRS1, AUTS2, NCOA3, CNOT1,
RTN4, LOC112694756, VPS13B, APP, NRXN3, PDE4D, ROCK1, NEK7, XRCC5, VPS13C, RPS12, NUFIP2, COL4A5, SLC25A37, GBE1, PTK2, ATP2C1, TPR, MTDH, CD55, MT2A, CLTC, RPS8, DOCK4, PITPNC1,
PLCB1, PDLIM5, APLP2, GOLGB1, ASCC3, ENO2, MYL12B, NR3C1

Decreased expression (85):
- TRIO (trio Rho guanine nucleotide exchange factor)
- EXT1 (exostosin glycosyltransferase 1)
- PSD3 (pleckstrin and Sec7 domain containing 3)
- HMGA2 (high mobility group AT-hook 2)
- VIM (vimentin)
- NALF1 (NALCN channel auxiliary factor 1)
- EFNA5 (ephrin A5)
- IGFBP3 (insulin like growth factor binding protein 3)
- COL6A3 (collagen type VI alpha 3 chain)
- CDH13 (cadherin 13)
- NAMPT (nicotinamide phosphoribosyltransferase)
- WSB1 (WD repeat and SOCS box containing 1)
- RORA (RAR related orphan receptor A)
- HSP90B1 (heat shock protein 90 beta family member 1)
- LIMS1 (LIM zinc finger domain containing 1)
- MAP4K4 (mitogen-activated protein kinase kinase kinase kinase 4)
- HSP90AA1 (heat shock protein 90 alpha family class A member 1)
- PDE10A (phosphodiesterase 10A)
- HSP90AB1 (heat shock protein 90 alpha family class B member 1)
- RABGEF1 (RAB guanine nucleotide exchange factor 1)
- INHBA (inhibin subunit beta A)
- NDRG1 (N-myc downstream regulated 1)
- MMAB (metabolism of cobalamin associated B)
- RPL23 (ribosomal protein L23)
- CD44 (CD44 molecule (IN blood group))
- LDHA (lactate dehydrogenase A)
- PDE3A (phosphodiesterase 3A)
- SMYD3 (SET and MYND domain containing 3)
- RBMX (RNA binding motif protein X-linked)
- MYOF (myoferlin)
- DIAPH2 (diaphanous related formin 2)
- MAML3 (mastermind like transcriptional coactivator 3)
- ARID4B (AT-rich interaction domain 4B)
- RPL37A (ribosomal protein L37a)
- RAP1B (RAP1B, member of RAS oncogene family)
- FNDC3B (fibronectin type III domain containing 3B)
- DPP10 (dipeptidyl peptidase like 10)
- ERO1A (endoplasmic reticulum oxidoreductase 1 alpha)
- RPLP1 (ribosomal protein lateral stalk subunit P1)
- KCNQ5 (potassium voltage-gated channel subfamily Q member 5)
- GAPDH (glyceraldehyde-3-phosphate dehydrogenase)
- PTMA (prothymosin alpha)
- PPFIBP1 (PPFIB scaffold protein 1)
- SERPINE1 (serpin family E member 1)
- LRCH3 (leucine rich repeats and calponin homology domain containing 3)
- GPATCH8 (G-patch domain containing 8)
- PLEKHA5 (pleckstrin homology domain containing A5)
- VMP1 (vacuole membrane protein 1)
- DST (dystonin)
- CDH11 (cadherin 11)
- TMSB10 (thymosin beta 10)
- ANKHD1 (ankyrin repeat and KH domain containing 1)
- UBA6 (ubiquitin like modifier activating enzyme 6)
- SPOCK1 (SPARC (osteonectin), cwcv and kazal like domains proteoglycan 1)
- SAMD4A (sterile alpha motif domain containing 4A)
- PCBP3 (poly(rC) binding protein 3)
- P4HB (prolyl 4-hydroxylase subunit beta)
- SND1 (staphylococcal nuclease and tudor domain containing 1)
- ENO1 (enolase 1)
- RBMS3 (RNA binding motif single stranded interacting protein 3)
- STC1 (stanniocalcin 1)
- RBM39 (RNA binding motif protein 39)
- RPL10A (ribosomal protein L10a)
- RBM25 (RNA binding motif protein 25)
- CMSS1 (cms1 ribosomal small subunit homolog)
- DYNC1H1 (dynein cytoplasmic 1 heavy chain 1)
- TSC22D2 (TSC22 domain family member 2)
- RPL32 (ribosomal protein L32)
- RPS27A (ribosomal protein S27a)
- RPL31 (ribosomal protein L31)
- SGIP1 (SH3GL interacting endocytic adaptor 1)
- ADARB2 (adenosine deaminase RNA specific B2 (inactive))
- ERRFI1 (ERBB receptor feedback inhibitor 1)
- CDC27 (cell division cycle 27)
- RPL19 (ribosomal protein L19)
- NPM1 (nucleophosmin 1)
- KYNU (kynureninase)
- HECTD4 (HECT domain E3 ubiquitin protein ligase 4)
- GPC6 (glypican 6)
- POLR2A (RNA polymerase II subunit A)
- SQSTM1 (sequestosome 1)
- HIF1A (hypoxia inducible factor 1 subunit alpha)
- CAPZA1 (capping actin protein of muscle Z-line subunit alpha 1)
- PTPRM (protein tyrosine phosphatase receptor type M)
- SRPK2 (SRSF protein kinase 2)
